AD-72-RI24_0.01uM
Homo sapiens, Harmonizome dataset NIBR DRUG-seq U2OS MoA Box Gene Expression Profiles

Dose=0.01uM, 3-(8-((Dimethylamino)methyl)-6,7,8,9-tetrahydropyrido(1,2-a)indol-10-yl)-4-(1-methyl-1H-indol-3-yl)-1H-pyrrole-2,5-dione, Protein Kinase C (PKC) Inhibitors targeting PRKCH, PRKCZ (Novartis, 5084)

Link: https://pubchem.ncbi.nlm.nih.gov/compound/5084
Set type: drug perturbation
Association: gene-drug perturbation associations by differential expression of gene following drug perturbation
Measurement: gene expression by RNA-seq

Increased expression (1):
- RPL10A (ribosomal protein L10a)

Decreased expression (1):
NDUFAF8
